Set: enoxacin-5616
Species: Homo sapiens
Database: Harmonizome dataset CMAP Signatures of Differentially Expressed Genes for Small Molecules
Set type: small molecule perturbation
Association: gene-small molecule associations by differential expression of gene following small molecule perturbation
Measurement: gene expression by microarray

Increased expression (99):
CALD1, CNOT2, PTAFR, CNKSR2, DDX51, CASP4, GFAP, PCSK6, H3C11, GOLGA8A, LPCAT3, RPS3A, LDHB, ADAM22, DPF1, ZNF3, SRPK2, GPR85, SRSF5, COL6A2, LRRN2, KCNJ15, DCTN1, MPL, LRRFIP1,
NUP188, CXCR2, GABBR1, SIRT5, RARRES2, USP22, PHLDA1, DNAI2, PCDH9, TMEM63A, IL11RA, UPF3A, ZNF646, CERS4, EVA1B, TSPY1, MEOX1, NRL, ITGB5, ADAMTS8, EDNRA, ESS2, CD3E, MBD3, LARP6,
MLC1, EXTL1, SYN2, ASCL1, SPOCK3, ADGRA2, ART1, MPZ, YPEL1, FBLN1, GNAO1, BTG2, KIF5A, PTPRB, GRIN2C, STK11, PNLIPRP1, IL11, PRLH, SH3GL3, HLA-DQA1, CSF1, RS1, KCNAB1, MAG,
A4GNT, MMP24, RYR1, DRC11, HUWE1, RNF122, DGCR8, SLC2A3, PLAU, SPTBN5, NOS1AP, CST4, EIF4EBP2, LAMP1, PCLO, CDH4, IRS4, MAPK8, HOPX, MCAM, PKNOX1, SLC30A3, LY6G6C, FLJ11710

Decreased expression (100):
SLC22A14, CYP26A1, HECTD3, CA5BP1, LINC03124, ZNF219, PADI1, NRSN2, TRMT2A, USP27X, SLC12A8, APOD, KIAA0319L, ERN2, GUSBP3, SLC47A1, TOP6BL, ELOVL4, A4GALT, ZNF573, CSTA, PIK3R2, GSTM2, ALOX15, S100A9,
IFT140, NOCT, SMIM14, NPTX1, DVL1, F2R, VASH1, FFAR2, WWC2, LRRC37A3, MYO1F, KDM5C, IL17RA, GRPR, EXTL3, PIGQ, ADGRE5, DRD1, EFNA3, UNC119, TNS2, NME5, ARMC6, BAHCC1, KANSL1L,
PIK3C2B, UPK3B, LRRC8E, MAST3, KLF2, SERPINA5, ATP8B2, ADTRP, TTLL1, C1orf105, RALGPS2, ZNF701, ZNF134, HYI, ELMO3, INO80D, RAB11FIP5, XAB2, GAA, TFAP4, ALPK1, YEATS2, SGCG, CST6, HOXA4,
DOCK1, FAM110B, ANKZF1, MRNIP, ARPIN, CLBA1, GABRA2, ABI3BP, OLFML2A, C19orf73, FGF23, ZNF16, BCAS1, ATAT1, RASSF8, ALKBH4, RIN1, ALS2CL, CPNE7, PRODH, MTA2, TBX19, FBXL2, TGFBR1, CRYBB2P1
